Set: CRCGN017_MCF10A.TP53.M_24H:I02
Species: Homo sapiens
Database: Harmonizome dataset Carcinogenome Chemical Perturbation Carcinogenicity Signatures
Description: o-aminoazotoluene 33.27 um perturbation at 24 h in MCF10A.TP53.M (Carcinogenome)
Set type: small molecule perturbation
Association: gene-small molecule perturbation associations by differential expression of gene following small molecule perturbation
Measurement: gene expression by L1000 assay

Increased expression (13):
VAV3, PPP2R5E, FGFR4, NUDT9, NUCB2, PKIG, COQ8A, NFATC4, ABHD6, CCDC85B, BAD, S100A4, P4HTM

Decreased expression (5):
- NRIP1 (nuclear receptor interacting protein 1)
- MTERF3 (mitochondrial transcription termination factor 3)
- RAI14 (retinoic acid induced 14)
- HOXA5 (homeobox A5)
- ANKRD10 (ankyrin repeat domain 10)
